Gene set: Anethole trithione_HepG2/C3A
Species: Homo sapiens
Database: Harmonizome dataset Tahoe Therapeutics Tahoe 100M Perturbation Atlas
Description: Anethole trithione perturbation in HepG2/C3A cell line (Tahoe Therapeutics)
Set type: drug perturbation
Association: gene-drug perturbation associations by differential expression of gene following drug perturbation
Measurement: gene expression by RNA-seq

Increased expression (100):
PLCB1 TPT1 HSP90B1 APOA2 TMSB10 AGAP1 RPL11 MT2A RPS21 HSPA5 GBE1 RPS24 KDM3A PTPRN2 IGF2BP2 ZFAND3 PDLIM5 RPL35A RPL26 SDC4 MARCKS CAMTA1 RERE SVIL HIVEP2
ATXN1 MDM2 RPL34 ANKRD11 RPL37A RPS8 RPL12 RPS27A RPL23 MACF1 RPS6 GAPDH RPS19 BIRC6 EEF1A1 FAM107B HNRNPH1 CCL20 RPLP2 PPP6R3 RPLP1 EXT1 CCNY NAP1L1 GRB10
RPLP0 HDLBP ABTB2 EIF4G3 STAU1 RPS12 ZEB1 KDM4B HMGA1 UGDH TRIO CANX DHRS2 KIF21A RPL9 HSPH1 GNAS ERN1 RAB1A RAB3GAP1 FMNL2 KRT8 PDE8A H1-0 ISG15
JAK1 SAMD4A PLEC SMAD3 RALY FOXP1 CLIC4 DTNA CAPZB SNTB1 AFDN AAK1 RBM39 GAREM1 FNDC3B TM4SF1 RPL31 RPL5 KMT2C PRRC2C S100A9 TOP1 PUM1 RPS17 ATP2B1

Decreased expression (100):
IGF2, SERPINA1, C3, DSPP, GPC6, SERPINA3, APOB, DST, SERPINE1, MAML2, ITGAV, SPTBN1, FN1, PHLDA1, MAGI2, ITGA2, EHBP1, SLC2A3, A2M, MALT1, ERRFI1, FAT1, TPM4, NPAS2, ITGB1,
SLC38A2, EML4, RAI14, ENAH, APLP2, FBF1, PRAG1, VMP1, UACA, KRT23, DHRSX, RUNX1, TMEM123, JMJD1C, ZNF638, NKD1, DCBLD2, PEG3, WWTR1, MPZL2, ID2, MTUS1, OSMR, DNAH5, TF,
VEGFA, RASGRF2, ADGRG6, STK17A, LRMDA, ITGA1, FILIP1L, ROCK2, ADAM9, SESTD1, ANGPTL2, GK, CFB, NEDD9, FTH1, ARHGAP9, TPM3, TCIM, ARFGEF3, EPAS1, RASAL2, FKTN, FOS, RELL1, PLEKHA1,
CCN2, IL1RAP, FARP1, PLSCR1, DOK6, TRIM26, MAN1A1, LMCD1, ENKUR, RASA2, AFF4, DNAH17, LAMC1, MATN3, TGOLN2, PKD1L2, CCDC146, DLC1, VCAN, NHSL1, SKIL, MBNL3, RAD51B, VPS54, SCARB1
